Organism: Homo sapiens
Source: Harmonizome dataset CMAP Signatures of Differentially Expressed Genes for Small Molecules
Set type: small molecule perturbation
Association: gene-small molecule associations by differential expression of gene following small molecule perturbation
Measurement: gene expression by microarray

Increased expression (96):
- ABCC6 (ATP binding cassette subfamily C member 6)
- ADARB1 (adenosine deaminase RNA specific B1)
- ANKLE2 (ankyrin repeat and LEM domain containing 2)
- AOC2 (amine oxidase copper containing 2)
- APC (APC regulator of Wnt signaling pathway)
- ARHGEF16 (Rho guanine nucleotide exchange factor 16)
- ARR3 (arrestin 3)
- ASPN (asporin)
- ATG10 (autophagy related 10)
- BAZ2A (bromodomain adjacent to zinc finger domain 2A)
- BBC3 (BCL2 binding component 3)
- CAND2 (cullin associated and neddylation dissociated 2 (putative))
- CASP10 (caspase 10)
- CDKN1C (cyclin dependent kinase inhibitor 1C)
- CISH (cytokine inducible SH2 containing protein)
- CMKLR2 (chemerin chemokine-like receptor 2)
- CNTNAP2 (contactin associated protein 2)
- CREBBP (CREB binding lysine acetyltransferase)
- CTSF (cathepsin F)
- DHRS7 (dehydrogenase/reductase 7)
- DIAPH2-AS1 (DIAPH2 antisense RNA 1)
- EDA (ectodysplasin A)
- EEF1D (eukaryotic translation elongation factor 1 delta)
- EFS (embryonal Fyn-associated substrate)
- EHD2 (EH domain containing 2)
- ERCC5 (ERCC excision repair 5, endonuclease)
- ESRRG (estrogen related receptor gamma)
- FBXO2 (F-box protein 2)
- FLJ11710
- FUT6 (fucosyltransferase 6)
- GAN (gigaxonin)
- GLB1L2 (galactosidase beta 1 like 2)
- GNAQ (G protein subunit alpha q)
- GSTCD (glutathione S-transferase C-terminal domain containing)
- GTF2A1 (general transcription factor IIA subunit 1)
- GUK1 (guanylate kinase 1)
- HAP1 (huntingtin associated protein 1)
- HEXIM1 (HEXIM P-TEFb complex subunit 1)
- HGF (hepatocyte growth factor)
- HTR1F (5-hydroxytryptamine receptor 1F)
- ID4 (inhibitor of DNA binding 4)
- IFT27 (intraflagellar transport 27)
- IRF4 (interferon regulatory factor 4)
- KDELR3 (KDEL endoplasmic reticulum protein retention receptor 3)
- KRT7 (keratin 7)
- KRT86 (keratin 86)
- KSR1 (kinase suppressor of ras 1)
- LILRB3 (leukocyte immunoglobulin like receptor B3)
- MAK (male germ cell associated kinase)
- MASP2 (MBL associated serine protease 2)
- MRPL52 (mitochondrial ribosomal protein L52)
- MTCP1 (mature T cell proliferation 1)
- NIPAL2 (NIPA like domain containing 2)
- NOP16 (NOP16 nucleolar protein)
- NRP2 (neuropilin 2)
- OAZ3 (ornithine decarboxylase antizyme 3)
- PDCD2 (programmed cell death 2)
- PGK1 (phosphoglycerate kinase 1)
- PGP (phosphoglycolate phosphatase)
- PHOX2A (paired like homeobox 2A)
- PIK3IP1 (phosphoinositide-3-kinase interacting protein 1)
- PKP4 (plakophilin 4)
- PLXNC1 (plexin C1)
- POU2F2 (POU class 2 homeobox 2)
- PRDM11 (PR/SET domain 11)
- PRKCA (protein kinase C alpha)
- PRKG1 (protein kinase cGMP-dependent 1)
- PTN (pleiotrophin)
- RAB36 (RAB36, member RAS oncogene family)
- RALGPS2 (Ral GEF with PH domain and SH3 binding motif 2)
- RNF122 (ring finger protein 122)
- RPAIN (RPA interacting protein)
- RPL10 (ribosomal protein L10)
- RPL14 (ribosomal protein L14)
- RPLP2 (ribosomal protein lateral stalk subunit P2)
- RPS11 (ribosomal protein S11)
- SAYSD1 (SAYSVFN motif domain containing 1)
- SCAPER (S-phase cyclin A associated protein in the ER)
- SCNN1A (sodium channel epithelial 1 subunit alpha)
- SFRP1 (secreted frizzled related protein 1)
- SLC5A5 (solute carrier family 5 member 5)
- SLC9A8 (solute carrier family 9 member A8)
- SNTG1 (syntrophin gamma 1)
- SOSTDC1 (sclerostin domain containing 1)
- ST8SIA3 (ST8 alpha-N-acetyl-neuraminide alpha-2,8-sialyltransferase 3)
- STON1 (stonin 1)
- SUGP1 (SURP and G-patch domain containing 1)
- SUSD5 (sushi domain containing 5)
- TAOK2 (TAO kinase 2)
- TBXA2R (thromboxane A2 receptor)
- TMCO6 (transmembrane and coiled-coil domains 6)
- TSR3 (TSR3 ribosome maturation factor)
- UBE2I (ubiquitin conjugating enzyme E2 I)
- UTS2 (urotensin 2)
- VNN2 (vanin 2)
- ZBTB20 (zinc finger and BTB domain containing 20)

Decreased expression (99):
- AAAS (aladin WD repeat nucleoporin)
- ABHD17B (abhydrolase domain containing 17B, depalmitoylase)
- ABT1 (activator of basal transcription 1)
- ADAM15 (ADAM metallopeptidase domain 15)
- ANKFY1 (ankyrin repeat and FYVE domain containing 1)
- AP1G2 (adaptor related protein complex 1 subunit gamma 2)
- APOBEC3C (apolipoprotein B mRNA editing enzyme catalytic subunit 3C)
- APOL6 (apolipoprotein L6)
- ARRB2 (arrestin beta 2)
- ATG7 (autophagy related 7)
- C14orf93 (chromosome 14 open reading frame 93)
- CAPN5 (calpain 5)
- CBL (Cbl proto-oncogene)
- CCDC106 (coiled-coil domain containing 106)
- CFAP69 (cilia and flagella associated protein 69)
- CHM (CHM Rab escort protein)
- CIRSR (corepressor of RBPJ and splicing regulator)
- CLCN6 (Cl-/H+ antiporter 6)
- CPAP (centrosome assembly and centriole elongation protein)
- CPEB1 (cytoplasmic polyadenylation element binding protein 1)
- CRABP2 (cellular retinoic acid binding protein 2)
- DBF4B (DBF4B-CDC7 kinase regulatory subunit)
- DDA1 (DET1 and DDB1 associated 1)
- DEAF1 (DEAF1 transcription factor)
- DMTN (dematin actin binding protein)
- EEF1A2 (eukaryotic translation elongation factor 1 alpha 2)
- EPHX2 (epoxide hydrolase 2)
- EXOC5 (exocyst complex component 5)
- FAAP100 (FA core complex associated protein 100)
- FABP4 (fatty acid binding protein 4)
- FAM184A (family with sequence similarity 184 member A)
- FBXL7 (F-box and leucine rich repeat protein 7)
- FCGRT (Fc gamma receptor and transporter)
- FER (FER tyrosine kinase)
- FNTB (farnesyltransferase, CAAX box, subunit beta)
- FURIN (furin, paired basic amino acid cleaving enzyme)
- GCNT2 (glucosaminyl (N-acetyl) transferase 2 (I blood group))
- GDAP1 (ganglioside induced differentiation associated protein 1)
- GRPR (gastrin releasing peptide receptor)
- GTF2I (general transcription factor IIi)
- HOMER2 (homer scaffold protein 2)
- HP1BP3 (heterochromatin protein 1 binding protein 3)
- ID1 (inhibitor of DNA binding 1)
- IGFBP4 (insulin like growth factor binding protein 4)
- KLC2 (kinesin light chain 2)
- KLF13 (KLF transcription factor 13)
- KLHDC3 (kelch domain containing 3)
- KLHL28 (kelch like family member 28)
- KMT5A (lysine methyltransferase 5A)
- LGALS3BP (galectin 3 binding protein)
- LIG4 (DNA ligase 4)
- LINS1 (lines homolog 1)
- MBTPS2 (membrane bound transcription factor peptidase, site 2)
- MECR (mitochondrial trans-2-enoyl-CoA reductase)
- MXD3 (MAX dimerization protein 3)
- MYL9 (myosin light chain 9)
- NABP2 (nucleic acid binding protein 2)
- NFKBIL1 (NFKB inhibitor like 1)
- NPFFR1 (neuropeptide FF receptor 1)
- NPM3 (nucleophosmin/nucleoplasmin 3)
- NRBP1 (nuclear receptor binding protein 1)
- NRSN2 (neurensin 2)
- NUS1P3 (NUS1 pseudogene 3)
- ODF2 (outer dense fiber of sperm tails 2)
- OSBP2 (oxysterol binding protein 2)
- OTUB2 (OTU deubiquitinase, ubiquitin aldehyde binding 2)
- OVGP1 (oviductal glycoprotein 1)
- PAIP2B (poly(A) binding protein interacting protein 2B)
- PAX9 (paired box 9)
- PDK4 (pyruvate dehydrogenase kinase 4)
- PKM (pyruvate kinase M1/2)
- PLEKHM2 (pleckstrin homology and RUN domain containing M2)
- PPP1R3C (protein phosphatase 1 regulatory subunit 3C)
- PSMC3 (proteasome 26S subunit, ATPase 3)
- QTRT1 (queuine tRNA-ribosyltransferase catalytic subunit 1)
- RAB5B (RAB5B, member RAS oncogene family)
- RARS1 (arginyl-tRNA synthetase 1)
- RHBDF2 (rhomboid 5 homolog 2)
- RHPN1-AS1 (RHPN1 antisense RNA 1)
- SCIN (scinderin)
- SDC3 (syndecan 3)
- SENP2 (SUMO specific peptidase 2)
- SERPINB2 (serpin family B member 2)
- SIRT6 (sirtuin 6)
- SLC35C1 (solute carrier family 35 member C1)
- SMR3A (submaxillary gland androgen regulated protein 3A)
- SPAG7 (sperm associated antigen 7)
- SPTBN2 (spectrin beta, non-erythrocytic 2)
- TBC1D17 (TBC1 domain family member 17)
- TLN1 (talin 1)
- TNFSF12 (TNF superfamily member 12)
- ULBP2 (UL16 binding protein 2)
- USP21 (ubiquitin specific peptidase 21)
- VEZT (vezatin, adherens junctions transmembrane protein)
- ZNF141 (zinc finger protein 141)
- ZNF205 (zinc finger protein 205)
- ZNF253 (zinc finger protein 253)
- ZNF358 (zinc finger protein 358)
- ZNF408 (zinc finger protein 408)

Gene set: benserazide-6722
